# Androgen Druggable Regulon Advanced GSE116081 1

Organism: Mus musculus
Source: Enrichr library RNAseq Automatic GEO Signatures Mouse
Set type: genes differentially expressed between conditions of a GEO RNA-seq study

Up-regulated or higher (249):
Grp, 9530002B09Rik, 9930012K11Rik, A3galt2, Abhd12, Abo, AC152063.15, Adgrb1, Adgrg2, Adrb1, Agtr1a, Aldh1a1, Aldh6a1, Alox15, Angpt4, Ano1, Anpep, Ap2a2, Aqp11, Arg2, Arl4d, Arrdc2, Asb11, Asrgl1, Axin2,
B4galnt1, B4galnt2, B4galt1, B4galt6, BB114814, Bhlhe22, Bmpr1b, Bok, Bsg, C1qtnf12, C7, Ca5b, Cadm3, Camk1d, Camk2d, Ccbe1, Ccdc92, Ccl9, Cdcp3, Cdh24, Cdkn2c, Ceacam10, Cfap97d2, Cited2, Cited4,
Cnn3, Cntfr, Csad, Ctla2a, Cxcl9, Cyp27a1, Cyp2b10, D630045J12Rik, Dcxr, Defa20, Defb2, Defb50, Degs1, Depdc5, Dipk1a, Dnase1l2, Doc2b, Echdc2, Ecscr, Lbp, Entpd2, Epb41l4a, Eva1c, Fads2, Fam3c,
Fdps, Fkbp5, Folh1, Fut4, Fxyd3, Gldc, Gm10384, Gm12873, Gm12888, Gm15452, Gm17834, Gm21983, Gm8439, Gng12, Gpx2, Gpx3, Grn, Gsn, Haus4, Hif3a, Hmcn2, Hoga1, Hr, Hspb1, Htra1,
Hvcn1, Igfbp6, Ighv1-19, Igkv3-2, Igkv8-16, Isg20, Itgb8, Itpk1, Ivns1abp, Kcnn4, Kdelr3, Lamb3, Lamc2, Ldhd, Ldlrad3, Lpin1, Lpo, Ly6c1, Ly6c2, Man2a1, Matn2, Mertk, Mfsd12, Mfsd2a, Mgam2-ps,
Mme, Mmp7, Mroh2b, Mroh4, Ms4a8a, Msmb, Mt2, Mt3, Mthfd2, Nans, Ncaph, Nectin2, Nfil3, Nfkb2, Nfkbia, Nkain1, Nkx3-1, Nod2, Arc, Noxo1, Nr2f2, Osbpl6, Mia, Paqr3, Paqr4,
Parp8, Pcdh9, Pcsk9, Pdlim1, Pdlim2, Pef1, Pglyrp1, Plac9, Plcd3, Plekhs1, Podxl, Prom1, Proser2, Ptprj, Pyroxd2, Rab11fip4, Rab39b, Rab4a, Rac3, Rasal1, Rasd1, Rasgef1a, Reg3b, Relb, Rhou,
Rnd1, Rnf157, Rnf180, Ror2, RP24-560O24.2, S100a10, Samd13, Scd3, Scgb2b15, Scgb2b17, Sectm1a, Sectm1b, Sema4g, Serinc3, Serpina3m, Sgk1, Sh3tc2, Slc25a30, Slc25a48, Slc27a2, Slc30a10, Slc31a2, Slc35a3, Slc39a12, Slco4a1,
Smim1, Smim33, Sox13, Spink1, Spink5, Spns2, Spsb4, Sptssa, Stk39, Stmn2, Strip2, Suco, Sulf2, Sult5a1, Surf6, Sybu, Synm, Tars3, Tbpl1, Tcf15, Tent5b, Tesk2, Tex10, Tfap2c, Timp4,
Tmem176a, Tmem176b, Tmem238l, Tmod1, Tmprss2, Trank1, Treh, Tsc22d3, Tspan33, Ttr, Tuba1a, Tubb2a, Tubb2b, Tyro3, Usp33, Vcpkmt, Vdr, Vmn1r-ps128, Vwa1, Wfdc12, Wfdc3, Wnk2, Zbtb16, Zfp239

Down-regulated or lower (250):
A630023A22Rik, Abcc3, Abcg1, Abtb3, Acap2, Acvr2a, Adamtsl3, Adcy5, Adss1, AI854703, Aim2, Ak7, Alpk1, Ank, Ankrd22, Ankrd50, Aox1, Ap1ar, Aph1c, Arap2, Asic2, Asprv1, Atp2c1, Atp8a1, B3gnt5,
Brinp1, Ca2, Ca8, Capn3, Ccdc141, Ccdc34, Cd200r2, Cd200r3, Cd33, Cdc14b, Cdk14, Ces1e, Clca3a2, Clec4d, Clec5a, Cnnm2, Cntn5, Cntnap4, Col24a1, Cox8b, Csf3r, Cspg5, Cstdc4, Cxcl15, Cxcl3,
Cxcl5, Cxcr2, Cyp2j6, D630003M21Rik, Dapk1, Dclk1, Cit, Dhrs9, Dipk2a, Dmxl2, Eea1, Eeig2, Egr3, Epb41l4b, Fads6, Fam110b, Fam168a, Fam234b, Fam243, Fbxo3, Ffar4, Fggy, Fhl1, Fmod, Focad,
Foxi2, Foxp2, Frmpd1, Fzd7, Gabrg3, Gabrp, Gadd45b, Gask1a, Gatm, Gcnt1, Gfra1, Ghr, Gk, Gm10221, Gm11799, GM15440, Gm37515, Gm42927, Gm6206, Gm7582, Gm9892, Gm9956, Gpc4, Gpr137b, Gpr84,
Gpr85, Gulp1, Hcar2, Hexb, Hilpda, Hmox1, Hnmt, Cpd, Hp, Hs6st2, Hsd11b2, Igdcc4, Igfbp3, Igkv4-58, Ikzf3, IL1F9, Il1r2, Il1rn, Inhbb, Itm2a, Itpripl2, Kalrn, Kbtbd7, Kcnj16, Kctd1,
Kndc1, Lgr4, Lhfpl2, Lilra6, Lratd1, Lrp12, Lrrc55, Mal2, Map4k5, Mapk8ip1, Mkks, Mmp9, Mrtfb, Muc13, Naip3, Naip6, Nckap5, Nedd9, Nipsnap3b, Nr3c1, Nr4a2, Nrep, Orai2, P3h4, Padi2,
Palmd, Pam, Pamr1, Pde5a, Pdzd4, Peg10, Pgr, Phactr1, Pla2g7, Plb1, Plcb4, Plekhg1, Plekhh2, Plxna4, Pnck, Ppp1r9a, Prcp, Prdm6, Prkar2b, Prss2, Ptprm, Rap1gap, Rap1gap2, Rasa1, Rassf9,
Rcbtb2, Rdh10, Retsat, Rgs1, Rnf145, Rpl17-ps5, Rpl19-ps11, Rpsa-ps2, Rtn4, S100a1, S100a8, S100a9, Sbk1, Cd36, Scgb1c1, Scnn1b, Scnn1g, Sdr16c6, Sema3c, Sema3d, Sema3e, Septin6, Sgpl1, Spp1, Sh3bp5,
Shank2, Siglecf, Slc10a5, Slc16a2, Slc19a3, Slc24a3, Gda, Slc26a8, Slc46a2, Slc4a4, Slc4a7, Slc5a9, Slc9a9, Slit2, Soat1, Sorl1, Sowahc, Spats2l, Spire1, Steap2, Suclg2, Syngr1, Synpo2, Tagln, Tc2n,
Tcea3, Tfeb, Tgfb2, Thsd4, Tlr4, Tmem204, Tmem64, Tmprss11e, Trem1, Trem2, Trp53bp1, Ttc8, Tuba8, Tusc1, Uap1, Umod, Vav3, Vmn1r58, Vnn3, Vps13b, Wdr72, Zfp30, Zfp608, Zfp638, Zfp969

Study: GSE116081
